# Modeling Human Cancer-Induced Cachexia GSE133523 1

Organism: Homo sapiens
Source: Enrichr library RNAseq Automatic GEO Signatures Human
Set type: genes differentially expressed between conditions of a GEO RNA-seq study

Up-regulated or higher (250):
AASS, AC003989.3, AC013439.4, AC016549.1, ACADSB, ACBD7, ACSL6, ACSM2A, ADCY2, ADH4, ADORA2B, ANAPC10, ANKRD26, ANO5, ANXA3, APBA1, APOBEC2, AQR, ARFGEF2, ARG1, ARHGAP15, ARL14EP, ARL8B, ASB11, ASB14,
ASB15, ATF2, ATP2A1, ATP8A2P2, B3GALT1, B4GALNT3, BRAP, BTAF1, C1orf21, C5orf63, CACNA1S, CAND2, CCDC162P, CCDC43, CDC50B, CEP43, CFAP61, CFAP90, CHCHD7, CHURC1, CILK1, CIMIP5, CNST, COX5BP3, CPEB3,
CRIM1, CSMD2, CSTF2T, CTBS, CYB5R2, CYBA, CYP39A1, DMAC2L, DNAAF9, DRG1, DZIP3, EAF1, EDN3, EIF4EBP1, EPG5, ERBB4, ETFBKMT, EXOC4, EYA1, F8, FAM151A, FAM185A, FAM238B, FANCE, FGD4,
FLT1, FMNL2, GLB1L3, GLUL, GOLGA6L22, GPCPD1, GPR85, GPS1, GRPEL1, GSAP, GSTT4, GTPBP8, H2AC20, HDAC9, HIF3A, HMGCL, HS3ST5, IDO2, IL20RA, INTS11, ITGAD, KBTBD12, KIF18B, KLHL21, KLHL24,
KLHL27, KRR1, LACTB2, LAMTOR3, LIMD1, LIN7C, LNPK, LOC102724594, LRRC37A7P, LRRC61, LRRC9, LTN1, MAOA, MARK3P1, MED21, METTL21C, MITF, MOSPD1, MPPED2, MRPL50, MTMR14, MTRFR, MX2, MYBBP1A, MYOM1,
NDFIP2, NEDD1, NIPSNAP3B, NSUN4, NT5DC1, OPN4, OR13I1P, OR2C3, OR7M1P, OSTCP8, PAIP2B, PATL2, PAX8, PGBD2, PI4KAP1, PIGH, PIK3CB, PIK3R1, PLAG1, PLEKHD1, PLEKHN1, PM20D1, PPP1CB, PPP2CA, PRKAA2,
PRKCH, PRKCQ, PRSS27, PTPN20, PTPN3, PWWP2B, PYGO1, RAD51C, RASGRP3, RCAN3, RCL1, RFX3, RFX7, RGN, RIC8B, RIOX2, RLIM, RND2, RNF114, RNF144B, RORA, RP1-106C24.1, RP11-1042B17.1, RP11-17M15.2, RP11-305L7.5,
RP11-508N12.3, RP11-701H24.9, RPL3L, RPS11P6, RPS4XP5, RSPH9, SALL4P7, SDHC, SERPINA10, SESN1, SHANK1, SLC25A30, SLC6A17, SLC9A8, SLCO5A1, SMCO1, SNAI3, SNRPN, SOCS5, SP4, ST8SIA5, STEAP1B, SUGCT, SULT1C2, SYN3,
TAC4, TAF4B, TARBP1, TBL3, TCF23, TEAD1, THAP10, THAP6, TIMM23B, TMED4, TMEM106B, TMEM38A, TMEM40, TMEM50B, TMT1A, TNKS, TNP1, TOR1AIP1, TPP2, TRHDE, TRPM7, TSEN2, TSLIG2, TSNAX, TSPAN19,
TSSC4, TUNAR, UBE2D1, UBE2V2, URB2, USP49, VCPIP1, VLDLR, VNN3P, VPS37A, VRK2, WNT9A, WWP1, ZDHHC2, ZNF169, ZNF24, ZNF253, ZNF346, ZNF462, ZNF527, ZNF569, ZNF638, ZNF658, ZNF770, ZNF791

Down-regulated or lower (250):
AC010970.2, ADAMTSL2, ADCYAP1R1, ADH1C, AEBP1, AJM1, AKR1B1, AKR1C1, AL513122.2, ALDH3A2, AMPD2, ANXA1, ANXA2, APP, APRT, ASPN, AZIN2, B3GALT6, BBLN, BCL2L2-PABPN1, BMP1, C1R, C1S, C4A, C7,
CAPN2, CAVIN1, CCDC39, CCDC80, CCN3, CCN5, CCND2, CD151, CD276, CD99, CDH11, CENPB, CFD, CFL1, CHPF, CHRNA1, CILP, CKAP4, CLIC1, CNN3, CNPY4, COL11A2, COL12A1, COL14A1, COL16A1,
COL1A2, COL3A1, COL4A1, COL5A2, COL6A1, COL6A2, COL6A3, COL8A2, COLEC12, CPXM2, CSDC2, CSPG4, CTD-2331H12.8, CTSK, CYB5R3, CYBRD1, CYS1, DCLK1, DCN, DDAH2, DDN, DDR1, DNMT1, DPP4, DSCAML1,
DSTNP1, DTX4, ECM2, EEF1A1, EEIG1, ELOVL1, EPHA3, EVA1B, FAP, FAT1, FBLN2, FKBP10, FMC1-LUC7L2, FN1, FSTL1, FXYD1, FZD1, FZD8, GAS1, GLT8D2, GNAI2, GSN, GSTT2B, H2BC12, H4C2,
H4C3, HMGB3, HOOK2, HOXA10, HSPB2, HTATSF1P2, ID3, IFFO2, IGFBP6, IGFBP7, IGSF11, IL17RD, ISLR, ITGB1BP1, KANK2, KCTD17, KIFC2, KIRREL1, LAMA2, LAMB1, LAPTM4A, LBH, LFNG, LOXL1, LPAR1,
LRP10, LRRN1, LSP1, LTBP1, LUM, LYNX1, MACF1, MAP4K4, MATCAP1, MEX3D, MFAP5, MGP, MIF, MIF4GD, MIR1199, MMP2, MPZL1, MRC2, MTRNR2L1, MTRNR2L12, MTRNR2L8, MTURN, MXRA5, MXRA8, MYDGF,
MYH10, MYL5, MYL6, NAB2, NCAM1, NES, NGFR, NMRK2, NRK, NXPH3, OAF, OLFML3, OMD, PANX1, PCOLCE, PENK, PFKL, PLAC9, PLCD1, PLXNA1, PLXNB2, PPP1R14B, PPP1R26, PPP1R9B, PRICKLE1,
PRMT2, PROS1, PTGFRN, PTPRD, PTTG1IP, RAB31, RAB7B, RET, RHBDF1, RNF217, RPS28P7, S100A10, SAMD1, SATB2, SCARA5, SCN5A, SEPTIN5, SERPINH1, SERTAD4, SFRP4, SGCE, SHC1, SIPA1L2, SLC12A4, SLC1A5,
SLC39A10, SMOC2, SNTB2, SNX21, SPON2, SQLE, SRPX, STMN3, SULF1, TBX18, TEAD2, TEP1, TGFB3, THBS4, TIMP1, TMEM119, TMEM98, TMSB10, TMSB4X, TNC, TNFAIP6, TNNI3, TP53I3, TRIL, TRIM16,
TRIM8, TSHZ2, TSPAN11, TSPO, TSTD1, TTC7A, TTLL12, TUBA1A, TUBB6, TXNDC5, VCAN, VIM, WASF1, XG, YAP1, YPEL1, ZACN, ZBTB22, ZBTB42, ZMYND19, ZNF280C, ZNF428, ZNF467, ZNF628, ZRSR2P1

Study: GSE133523
